Organism: Homo sapiens
Source: Enrichr library Drug Perturbations from GEO 2014
Set type: genes differentially expressed after treatment with a drug or compound
Resource: http://www.ncbi.nlm.nih.gov/geo/

Up-regulated or higher (227):
ACACB, ACCD, AMGR, AOTJ, ARGF, ARMR, AROQ1, BFIS, CAPB, CILK1, CMPX, CREB1, CRFX, CYSE, DAPB, DINB, DKSA, DNAG, DNAJB6, DSDA, FDX1, FOLC, FTSL, GALU, GATC,
GCDH, GLYA3, HFLC, HFLK, HFQ, HTPX, INAA, INFB, LEXA, LINC01554, MCAT, MEXA, MEXR, MGTA, MRCB, MREB, MRPL36, MURA, NUSA, NUSG, OBG, PA0034, PA0053, PA0060, PA0123,
PA0124, PA0125, PA0578, PA0613, PA0708, PA0729, PA0733, PA0734, PA0805, PA0833, PA0906, PA0907, PA0921, PA0979, PA0980, PA1029, PA1030, PA1031, PA1053, PA1181, PA1241, PA1296, PA1299, PA1300, PA1301,
PA1343, PA1344, PA1345, PA1362, PA1518, PA1574, PA1639, PA1664, PA1852, PA2019, PA2460, PA2481, PA2482, PA2569, PA2656, PA2693, PA2748, PA2761, PA2769, PA2770, PA2780, PA2782, PA2840, PA2860, PA2877,
PA2894, PA2899, PA2900, PA2901, PA2945, PA2950, PA2959, PA2971, PA2973, PA2985, PA3008, PA3009, PA3069, PA3142, PA3178, PA3179, PA3202, PA3262, PA3306, PA3410, PA3472, PA3575, PA3577, PA3712, PA3716,
PA3717, PA3718, PA3729, PA3731, PA3732, PA3966, PA3967, PA3979, PA4010, PA4154, PA4324, PA4325, PA4354, PA4359, PA4379, PA4420, PA4421, PA4456, PA4515, PA4564, PA4570, PA4574, PA4674, PA4823, PA4826,
PA4852, PA4896, PA4918, PA4940, PA4943, PA5465, PA5471, PA5524, PA5526, PA5528, PA5568, PHOP, PHOQ, PROB, PRTN, PSCE, PTRB, RAD51, RBFA, RECN, RHLG, RHO, RIMM, RLUC, RNPA,
RPLA, RPLB, RPLC, RPLD, RPLF, RPLJ, RPLK, RPLL, RPLM, RPLO, RPLS, RPLT, RPLU, RPLV, RPLW, RPMA, RPMB, RPMD, RPME, RPMF, RPMG, RPMH, RPMI, RPOZ, RPSA,
RPSB, RPSF, RPSH, RPSI, RPSJ, RPSL, RPSO, RPSP, RPSQ, RPSR, RPST, RPSU, SECE, SIGX, SLC41A1, THRS, TPIA, TRIM25, TRMD, TRUB, TSF, UREA, WBPA, WZZ, XSEB,
YME1L1, ZWF

Down-regulated or lower (125):
ACKA, ACSS2, ADHA, AER2, ANSB, APOBEC3G, ARCA, ARCB, ARCC, ATPD, ATPG, AZU1, BFRB, CBPD, CCON1, CCON2, CCOO1, CCOO2, CCOP1, CCOP2, CCPR, COAB, COXA, COXB, CYSI,
ERBR, ERCS', EXAC, FLGE, FTSZ, GLNA, GLPD, HEMN, HIVEP2-DT, HUTU, ILVC, KATA, LPDG, MT-CO3, NIRM, NIRS, NORC, NUOE, NUOG, OPRB, OPRD1, OPRE, OPRG, PA0107, PA0179,
PA0284, PA0459, PA0565, PA0586, PA0587, PA0717, PA0718, PA0719, PA0720, PA0721, PA0722, PA1244, PA1746, PA1789, PA1837, PA1894, PA1895, PA1896, PA1897, PA1974, PA1975, PA1981, PA2381, PA2753, PA3187,
PA3188, PA3189, PA3190, PA3234, PA3235, PA3284, PA3369, PA3446, PA3450, PA3515, PA3516, PA3517, PA3518, PA3519, PA3521, PA3523, PA3559, PA3572, PA3600, PA3601, PA3690, PA3919, PA3920, PA3922, PA3923,
PA3931, PA3938, PA4352, PA4578, PA4607, PA4739, PA5475, PA5482, PCOA, PCOB, PILQ, PILY1, PILY2, PQQA, PQQB, PQQC, PQQD, PQQE, PTRA, SBP, SPUD, SUCA, SUCB, SUCC, SUCD

Gene set: ciprofloxacin pseudomonas aeruginosa; pseudomonas aeruginosa pao1 gpl84 gse12678 chdir
Study: GSE12678
